Organism: Homo sapiens
Source: Harmonizome dataset LINCS L1000 CMAP Signatures of Differentially Expressed Genes for Small Molecules
Set type: small molecule perturbation
Association: gene-small molecule associations by differential expression of gene following small molecule perturbation
Measurement: gene expression by L1000 assay

Increased expression (92):
1060P11.3, AAK1, AAMDC, ABAT, ALOX5AP, ASS1, ATP6V1D, CAP1, CCL20, CCNG2, CDH1, CDK7, CDKN1A, CLDN3, CLDND1, CRABP2, DNAJB1, DSP, DUSP14, EFNB2, ENAH, FAM117A, FDFT1, FKBP1A, FOXO4,
G6PD, GABBR1, GLRX, GM2A, GSN, HECA, HK1, HMGCS1, HSPA1A, HSPA4L, ICAM1, IDI1, IGFBP5, IGLV2-23, INSIG1, ITM2A, JARID2, KAZN, LIMA1, LPIN1, LTA4H, MAMLD1, MARK4, ME1, MICAL1,
MLEC, MLXIP, MSMO1, MT1X, MXRA7, NDRG1, NHERF1, NOSIP, NPC1, OGA, OPTN, PBXIP1, PEG10, PITPNC1, PLA2G15, PLCB3, PRKCD, PSD3, RAB31, RAD9A, RHCG, RND1, RUBCNL, S100A14, S100A9,
SCPEP1, SERPINB9, SERPINE2, SLC1A1, SNN, SRD5A1, SSBP2, STK17A, TBPL1, TIAM1, TKT, TPST2, TSPAN13, TSPAN7, UCP2, XYLT1, ZSWIM8

Decreased expression (108):
HOXB2, RELN, HOXB7, OBSL1, RXYLT1, SUV39H1, THBS1, DLC1, GBE1, RCN1, NETO2, PLK1, NMI, HOXA5, DRAM1, MAFF, PON2, CD58, UBQLN2, USP1, LAMB1, SLC7A11, MECOM, TFAP2A, GUCY1A1,
KEAP1, IDO1, RPP25, LRRC17, SENP6, FOXM1, GSAP, NSD2, PDGFD, SPRY2, TXLNA, SLC39A8, PGLS, ANP32B, TUBGCP3, FHL2, MZT2A, TNS3, TFDP1, IGFBP7, NSMAF, PER2, CCND1, HOXB6, GPX2,
ABCA8, PTX3, LCMT2, COL5A2, MSLN, CCNA2, POGK, TSPAN8, ZBTB38, ALG5, ST7, EIF5, ARID1A, JADE2, C1R, EBAG9, KYNU, ZBTB20, GNG11, RGS1, MRPS18B, CADM1, ATF5, BEX3, RAD54B,
SINHCAF, NPY1R, ATF1, IL1R1, TBL1X, RPP38, CFH, KLF5, DKK1, LMNB1, AREG, BICC1, C1S, CREBBP, ZFP36L2, CCL2, EGFR, FTH1, USP22, STEAP3, ALDH3A1, AKAP8, FOSL1, TLK1, CXCL2,
LRRC41, ADNP, TGFBR2, TYMS, SLC7A1, DUSP4, GSPT2, DUSP3

Gene list: BRD-K69840642_HDAC6 inhibitor ISOX_HCC515_6.0_h_10.0_um
